# Cisapride-250 mg/kg in Corn Oil-Rat-Intestine-3d

Organism: Rattus norvegicus
Source: Enrichr library DrugMatrix
Set type: genes differentially expressed in rat or human cells and tissues after a compound
Resource: https://ntp.niehs.nih.gov/drugmatrix/

Up-regulated or higher (289):
Tmed9, Copa, Nptxr, Ptpra, Asic3, Slc5a1, Capn15, Ifrd1, Coa5, Ctrl, Mrfap1, Psma1, Plac8, Nedd4, Amy2-ps2, Pgcka1, Mmp2, Sod1, Hnrnpa1, Chd4, Grik5, Vdac3, C9h2orf69, Pgk1, Kdelr1,
Cnn1, Atp5mc3, Papss1, Gstt3, Npm1, Nek6, Afg3l2, Prdx1, Chst10, Cops9, Sec23b, Pabir1, Rere, B3GNT1, Trappc4, Ethe1, Sumo3, Lgals3, Nomo1, Ugdh, Net1, Cela1, Arid2, Fhl1, Lad1,
Etf1, Popdc2, Msmo1, Slc38a2, Trpv6, Fth1, Med1, Hmgb2, RGD1564906, Clta, Akt1, Rps19, Cox7b, Tspan8, Trim28, Nlgn2, Ankrd13c, Hspb6, Rpl10a, Cpt1a, Pdcd6, Slc44a4, Gstp1, Csde1, Myh9,
Rraga, Uso1, Ctsc, Epcam, Hdac1, Glod5, Rps6, Tln1, Sltm, Idh3a, Rps3a, Slc25a3, Rnf10, Fzd5, Gars1, Camk2b, Cd63, Uqcrc2, Dsp, Baat, Eci3, Ghdc, Ibsp, Mtch2, Fibp,
Prkar2a, Kcna2, Sert1, Akr7a3, Nploc4, RGD1561181, Cox5a, Pmp22, Ifngr1, Acy1, Oser1, Acta2, Psma2, Vdac2, Hsd17b2, Odc1, Mrps12, Ewsr1, Paxip1, Ezr, Xdh, Ywhah, Pttg1ip, Adss2, Vdr,
Plpbp, Cpa1, Ran, Sycn, Tardbp, Coq10a, Inhbe, Muc17, Tomm22, Il18, Arf4, Etnk1, Serpini2, Psmb3, Wdr1, Cdh17, Tfg, Myh11, Pla2g1b, Ndufs7, Herpud1, Ppp4r3a, Ndufa10l1, Rrp7a, Hmga2,
Inpp5b, Ubr4, Dapk1, Sptbn1, Slc2a2, Wbp2, Golm1, Tagln, Ugt2b7, Tacr1, Ndufb11, Atp1b1, Fh, Slc40a1, Sars1, Banf1, Chgb, Cdk11bl1, Gda, Lzts2, Srsf5, Eif4e2, Ccdc47, Rfk, Cycs,
Cldn7, Glb1, Zg16, Mgat3, C18h18orf32, Wars1, Fam120a, Cs, Gsta2, Tubb4b, Nqo1, Dyrk2, Lcp1, Immt, Vps51, LOC120102456, Pklr, Pdpk1, Psmd2, Atp5f1c, Ero1a, Rack1, Cyp17a1, Slc30a4, Snw1,
Tff3, Gp2, Atp5mc1, Idh3g, Hnrnpk, Cotl1, Flna, Sar1b, Hrg, Taldo1, Tln2, Bcas1, Perp, Cdc42, Akr1b15, Clps, Sctr, Trim27, Ccdc126, Tns1, Sec31a, Smim14, Mrps5, Per1, Psmd3,
Cnot2, Tmem41a, Papss2, Gpx2, Mrpl17, Dab2ip, Tpm2, Retsat, Cpb1, Pecr, Stard7, Tmem14c, Tff1, Tm4sf4, Adora3, C1qbp, Cipc, Trim2, Scn4a, ELA2, Adh1c, Tnfsf12, Zfp36l2, C13h1orf116, S100g,
Ssr2, Rps11, Slc3a1, Cldn3, Faap24, Wbp1l, Snrpel1, Tpt1, Pnpla2, Pts, Atp2b1, Nop53, Snx3, Dstn, Emc3, Nr1h4, Phb2, Lrpprc, Cyp4f6, Gadd45a, Psmc1, Abhd2, Pnrc2, Cert1, Copz1,
Rpl10, Pcsk7, Ddc, Tmem65, Ptgr1, Sdhd, Bpnt1, Sdhb, Asxl1, Glul, Maf, Dusp2, Hmox1, Slc4a4

Down-regulated or lower (311):
Tmem86a, Atp5mf, Atp6v0e2, Eif5, Rpl6, Nudt14, Usp33, Cd48, Timm8a1, Aadac, Sub1, Aldh3a2, Plekhf1, Ssb, Ndufb5, Crb3, Cfl1, Cfap20, Samd9, Cd74, Jchain, Dus1l, Ceacam1, Mpc1, Fbxo11,
Ythdf3, Mpp1, Gdi2, Acsl3, Prap1, Chrac1, Rps17, Eif2s1, Kansl1l, Dpp4, Cebpa, Trappc6a, Hccs, Auh, Pcf11, Ap2m1, Sparcl1, Ccl6, Pfdn5, Ubl3, Cdkn1c, Ndfip1, Clic2, Mrpl9, Tpd52l2,
Ttn, G3bp2, C1qc, Plaat3, Nptn, Trir, Pitpnb, Rnpep, Prdx4, Oas1k, Rbbp7, Psmb10, Arf5, Psme1, Scoc, Cd36, Pnpt1, Ypel3, Vim, Rps10, Pdcd6ip, Cdk9, Serbp1, Acadvl, Tmem205,
Ccl11, Plin3, Bcl7c, Lsm5, Eif2s2, Pacc1, LOC690109, Mpnd, Postn, Tsc22d1, Igfbp3, Muc2, Mat2b, Tmem263, Mrpl41, Btf3, Enpep, Cyp3a9, Fcgrt, Rfx7, Pnp, Pck1, Maf1, Rpsa, Cgref1,
Cept1, Mier1, Slc34a2, Akr1a1, Smad5, Rab8a, Macrod1, Cstb, Khk, C1h11orf58, Irf7, Nudt4, Tes, Mcrip2, Id3, Nfe2l2, Rnpc3, Usp32, Dcn, Ltap1, RT1-DMb, Gadd45gip1, Gk, Selenop, Bri3,
Aamdc, Enpp3, Skap2, Sft2d1, Ccl2, C1h11orf98, Grhpr, Acox1, Rsrc2, Snrnp27, Itm2c, Slc16a3, Mrpl32, Cavin2, Med21, Ndufb8, Selenom, LOC685548, Fgl2, Cyp1a1, Dgat1, LOC679725, Cib1, Glrx3, Arfgap3,
Mki67, Atp5f1a, Prelid1, Fndc3a, Ankrd10, P4hb, Serf2, Stard10, Nubp1, Rbm17, Mgmt, Lamtor2, Ndufa3, Gnb1, Pdlim1, Cldnd1, Gipc2, Kdelr2, Rpl35a, Muc13, Churc1, Tmed7, Tsku, Nifk, Dennd6a,
Hpgd, Chordc1, Mtfp1, G6pc1, Zfp36l1, Bsg, Mrps7, Cggbp1, Calm3, Pnrc1, Cox7a2l, Atp6v0b, Coxfa4l3, Cmc1, Rbis, Arid1b, Ppa1, Dgat2, Chmp5, Anpep, Macroh2a1, Psmd12, Bet1, Lsm8, Agrn,
Rhoc, Sec22b, Tfam, Nme2, Tppp3, Junb, Acaa2, LOC120101643, Yipf5, Psmb7, Slc9a3, Dnpep, Cdh1, Uqcrh, Tgoln2, Cmpk1, Marcks, St14, Gabarap, Cr1l, Col4a5, Uqcc2, Abi3bp, Cyp3a18, Cd53,
Adprs, Hspa8, Ppp1cb, Irf1, Aifm1, Tfrc, Cbfb, Tmem256, Fabp1, Acads, Ppp1ca, Apol9a, LOC366772, Sirt7, Hnrnpm, C1qa, Dek, Acadl, Pxmp4, Bok, Selenof, Rnh1, Hspe1, Decr1, Exosc4,
Atp5f1d, Cdhr5, Pop5, Hadh, Cope, Rpl32, Rpl12, Tagln2, Pisd, Psmb4, Ctss, Scarb1, Lyz2, Tmem223, Stap2, Tnc, Dhrs11, Comt, Tyrobp, Rpl23, Tmpo, Ace, Stx5, Eef2, Itpa,
Gchfr, Dnase1l3, Grpel1, Cnot8, Lypla2, Psme2, Ehd1, Slc25a10, Fabp2, Upp1, Tspan3, Ada, C1galt1c1, Cul3, Cxcl12, Txn1, Pyroxd2, Washc3, Agpat2, Tbca, Adtrp, Atp5mc2, Ephx2, Slc46a1, Mtarc2,
Si, Anxa1, Urm1, Lrp1, Cdc50a, Atp5po, Furin, Apoa1, Yrdc, Rps15, Tmlhe
